Perturbed factor: Dnmt3a (DataSet_11_208)
Species: Mus musculus
Database: KnockTF
Method: differential expression after knockdown or knockout of a transcription factor or cofactor; direction is not given

Most changed genes, in the source's order (200):
Ctxnd1, Slc24a2, 4930571K23Rik, Tsga13, B3gnt3, Camp, Mef2b, Faf2, Galnt3, Nat8, 4933409G03Rik, Chpf2, Gm2012, 4933424G05Rik, Gpr65, Uox, Stx18, Prss37, Or2b6, Or12k7, Sntg2, Foxn4, Pira6, Gm8817, 2410012E07Rik,
Dpep3, 2410002F23Rik, Uts2, Paqr9, Or14j9, Sult1c1, Pgcka1, Slc9a3, Ngb, Serpinb9g, Cypt12, Baat, Trat1, Fam181a, Gm5134, Ncor1, Ambp, Elavl2, Or4d1, Taar9, Or1i2, Gm5627, Adcy5, Pde1a, Vmn2r60,
Med7, Rims1, Tbr1, Pla2g4e, Mmp3, Gdf5, Myt1l, Gpr151, Defa20, Nlrp9c, Or4d2, Cdkl4, Gjc3, Klrb1a, Ly6f, 1700022A22Rik, Aldh3b2, Cd33, 1810007D17Rik, Vsig4, Optc, Krtap9-22, Or8j3b, Ano4, Zan,
Tagln3, Angptl3, Cts3, Arid3c, Agtr2, Zg16, Agxt2, Igfbp4, Dnmt3a, Kcnip4, Rpl39l, Mup6, Cpa1, Myh7, Or5b12b, Eps8l1, Cypt2, Rdx, Stra6, Ccdc110, Slc26a4, Usp51, Hao2, Nkx2-1, Il25,
Or5p68, She, B3gat2, Crisp1, Prss38, Foxa2, Ugt2b35, Lyzl1, Mctp1, Kap, Rnf133, Atf7ip2, Or9g3, Ldlrad2, Vmn2r91, Slc44a5, Hspbap1, Mmp27, Or4c102, Or52b4, Ankrd7, Luzp4, Or1e16, Brca1, Mmp1b,
Defb3, Kit, Cpn2, Lrrc7, C130026L21Rik, Olfml2a, Or12j3, Or5b94, Tlr8, Ccr4, Tsix, Krt84, Vwa3a, Or4l1, Zfp575, Or5w13, Hes3, Iqcf3, Ccdc160, Timm8a2, Olfm4, Gm7609, Zfy2, Gm15612, Gm9,
Cyp4x1, Tdrd1, Gabrg1, Gdf7, Tbx20, Pcdhga5, Ckmt2, Slc35a5, 4930455C13Rik, Tac1, Ttpa, 1700066O22Rik, Miox, Hdac2, Enpp6, Aldh1a3, Cd70, Cryge, Adam18, Ly75, Elf3, Ms4a7, Sycp1, Thbs4, Myh7b,
Grifin, Pkp1, Zcchc12, Fabp7, Gm1715, Scg2, 9330188P03Rik, 4932441J04Rik, Armc2, Myl2, Pebp4, Cryba2, Tac2, Rnase6, Gip, Or7c19, Ccl17, Rtn1, Mrgprx1, Tmem213, Drd5, Mmp25, Or2t47, Trim31, Or7g17
